# DPP4

Organism: Homo sapiens
Source: Enrichr library LINCS L1000 CRISPR KO Consensus Sigs
Set type: genes differentially expressed after knockdown, knockout, mutation or overexpression of the named gene
Resource: https://maayanlab.cloud/sigcom-lincs/#/Download

Up-regulated or higher (246):
ABAT, ABLIM1, ACAT2, ACTA1, ACTA2, ACTN1, ADM, AKAP12, ALB, ALOX5, ANK2, ANXA1, ANXA3, AP1S2, ARG2, ARMCX1, ARPC3, ASPN, ATAD2, ATF3, ATP5PD, ATP6V1D, BACH2, BAMBI, BBOX1,
BCL2A1, BLNK, BRCA1, C7, CA2, CAMK2N1, CARHSP1, CASP10, CCL20, CCN1, CCN2, CCT2, CD200, CD74, CDKN1A, CEACAM1, CEACAM5, CEMIP, CHI3L2, CHPT1, CHST15, CNN3, COG7, COL10A1, COL5A1,
COL5A2, CORO1A, CPE, CRNN, CXCL12, CXCL8, CYB5R4, DAXX, DCN, DEFB1, DLK1, DMD, DUOX2, EDN1, EIF3M, EIF5, EIF5A, ENTPD1, EVI2A, FABP5, FCGBP, FCGR2B, FERMT2, FHL1, GABRP,
GAS1, GASK1B, GDF15, GLUL, GNAQ, GOLM1, GOT1, GRB7, GREB1, GYPC, HACD3, HBB, HHEX, HLA-DRB1, HS2ST1, HSD11B2, HSD17B6, HSPD1, HSPE1, HTR2B, IFI16, IFI27, IFI44, IFI44L, IFI6,
IFIT1, IFIT2, IFIT3, IGFBP5, IL10RB, IL1RAP, IL32, IL6ST, IRF7, ISG15, ISG20, JPT1, JUN, KCTD12, KLF4, KLF6, KLK10, KLK12, KLK13, KLK8, KMO, KRT1, KRT13, KRT23, LEF1,
LHFPL6, LPAR6, LPL, LSM5, LST1, LTB, MAL, MAOB, MAP1LC3B, MARCKS, MCL1, MCOLN1, MDM2, ME2, MED6, MFAP5, MICB, MME, MMP11, MT1E, MT1G, MT1H, MT1HL1, MT1X, MT2A,
MTUS1, MX1, MYBPC1, MYO1B, NAT1, NCF2, NFATC3, NID1, NOLC1, NOX4, NPIPB3, NPTX2, NREP, OAS1, OAS2, PAPSS2, PCLAF, PCM1, PDE4B, PEG3, PHLDA1, PI3, PLAC8, PLIN2, PLN,
PLS3, PSAT1, PTGER4, PTX3, RANBP9, RAP1B, RARRES2, RCAN1, RGCC, RGS10, RGS4, RNASET2, ROBO1, RPL36, RRAGD, RRM2, RSAD2, RSL1D1, RTN2, RUBCNL, S100A7, S100A8, S100A9, S100P, SCGB1D2,
SCGB2A2, SELL, SERPINA5, SERPINB2, SERPINF1, SH3GLB1, SHCBP1, SLC16A1, SLC25A4, SLC35E3, SLC39A14, SLC5A6, SLN, SMAD1, SNX10, SPARC, SPON2, SPRR1A, SPRR3, SRPX, SRPX2, ST3GAL6, STAR, SVIL, TARBP1,
TESC, TF, THBS1, THBS2, TMEM158, TNFSF10, TREM1, TSPAN7, TUBB2A, TXLNA, UGP2, UQCRC2, USP15, VCAN, WASHC4, WIPI1, XPO7, ZFPM2, ZNF277, ZNF43, ZNF91

Down-regulated or lower (249):
CLU, SFTPA2, BRD2, CACNA2D2, TGM2, TBC1D16, IMPDH1, EPHB2, ALDH1A1, COL16A1, NCOR2, TMEM260, SFTPB, IGFBP6, PPA2, DSP, LRFN4, EPHA4, HMGB3, ADAMTS1, ZNF580, NFATC1, RRS1, OLFML2A, NDRG1,
ENPP2, PNKP, GGA1, RAB1B, AP5M1, PLCB3, KDM5D, GSTA1, FOLR1, FTH1, EML3, XYLT1, WDR7, EFNB2, CD34, AGAP1, USP48, PTPRA, USP7, CCL19, TPSAB1, UGT2B17, PIK3R1, EIF1AY, LGR5,
GNA11, CHST2, FBN2, CD81, SUV39H1, MSRB2, SLC39A6, TP53, SH3BP4, GUSB, PMP22, TRAF5, PPP1R14B, BMP6, COL4A3, EIF4G3, MAST4, OLFM1, ZMIZ1, TCTA, LTBP3, JADE2, CD8A, PTPRD, CRLF1,
GPX3, PRDX2, CSK, GOLIM4, ATP8A1, ACKR1, NOTCH3, FLOT1, LDOC1, APMAP, TIMP4, ACTN4, KLF5, NTS, S100A2, CLIC3, KRT19, INSM1, ID1, CFH, KLRK1, TUBB4B, TSPAN4, FADS2, AKR1C1,
PTGS2, BICRAL, MAN2C1, PFKL, BRD4, PDGFD, VAMP3, RARRES1, ZIC1, ALDH7A1, CCDC92, TBX3, MLPH, CHAC1, EREG, LAMA5, NOTCH2, KRAS, TMEM47, G6PD, LIMCH1, TFF3, SLC4A4, LSS, TBC1D5,
AK1, ABCA2, ENO2, ELN, CD9, ZNF586, DOCK9, CHI3L1, PRKCZ, CTSZ, USP9Y, NAA15, EPCAM, CDC42BPB, TSPAN13, SEL1L3, AUTS2, SMAD6, AKR1C3, SMAD7, DEGS1, TULP4, ME1, FOXF1, LUC7L3,
FIS1, NR4A2, IMPA2, MAP3K5, FAM13A, INSIG1, GALNT3, CDH3, GLB1, ODC1, SLC23A2, ADGRE2, EFHD2, ADIRF, CDH1, NECTIN3, SERPINB6, FZD10, ZNF532, SLC29A1, MET, PHACTR2, SF3B2, QDPR, DACH1,
TNK2, HIP1, MAP7, MECOM, PTER, COL9A2, LRBA, AKR1C2, SLC3A1, NEFH, STK25, AGR2, TGFB1, DDX3Y, SCGB1A1, MBP, GZMB, CP, PODXL, SIDT2, TNS3, NUDT9, ABCG1, KCNE4, PLXND1,
MYH11, TECR, CHST1, AMD1, TBCD, AKAP8, HOOK2, SLC26A2, SRRT, SETD1B, GSTT1, STX1A, MTCL1, RPS4Y1, GRIA2, RBPMS, PIP, LTBP1, BTBD3, SEMA6A, AHI1, MYO5C, ACACA, SERPINI1, SIK1,
AKR7A2, MPPED2, ITPR3, DDX39A, STC1, IDO1, TRMT11, PAXIP1, PTGDS, SLIT2, CRIP1, UPF3A, LPAR1, CXCL9, ST3GAL5, ADAMDEC1, PNISR, DCLK1, FLRT3, TPSB2, PTP4A2, SPINT2, JPT2, MYO6
